Gene set: Alzheimer Disease Related Gene Module From Human Brain PMID20616000
Species: Mus musculus
Database: Enrichr library HDSigDB Mouse 2021
Study: PMID:20616000
Set type: gene signatures collected for Huntington's disease research
Resource: https://www.hdinhd.org/

Genes (45):
Lrch4 Pla2g4b Dchs1 Pde4c Sh2b2 Fam162a Mindy1 Cyp1a2 Xrcc2 Gga1 Prr11 Scamp2 Pex19 Dnah3 Map1lc3b Orai2 Cacfd1 Atp8b1 Glo1 Katnip Clasrp Zmynd8 Arhgef1 Tctn2 Cxxc1
Mocs2 Map3k11 Jarid2 Pgf Psmd10 Phf1 Engase Alpk1 Mfsd11 Abcc10 Tcf7 Osbpl7 Gtse1 Podnl1 Ccdc9 Eif4h Rpl38 Cdk7 Fam53b Ophn1
